Organism: Homo sapiens
Source: Harmonizome dataset LINCS L1000 CMAP Signatures of Differentially Expressed Genes for Small Molecules
Set type: small molecule perturbation
Association: gene-small molecule associations by differential expression of gene following small molecule perturbation
Measurement: gene expression by L1000 assay

Increased expression (91):
SCG5, SFRP4, SULT1C2, FTH1, GSN, RAP1GAP2, CTSK, ITPR3, DUSP4, CXCL2, ADAMTS1, LIMS1, MFAP5, PTCH1, SERPINB9, HDAC9, EGFR, ZNF91, CSTA, SERINC1, TNS3, CTBP2, LGALS3, VNN1, NPC1,
IGF2BP2, ETHE1, LY75, AMIGO2, NOP53, MAFF, ATP9A, POLR1D, RAB3GAP2, SPG11, NBR1, CD55, MMP12, LXN, SOD2, IRS2, PLEKHA5, ZSCAN18, ERBB2, PELI2, SINHCAF, TPD52L1, ANKRD36B, IFI6, H2AC25,
ZNF586, ADD3, PDGFD, SQSTM1, SEMA3C, IL1B, ABCA1, LAMA3, EIF3G, GREM1, IGBP1, PRAME, SNHG32, MMP1, TRD, IGFBP7, MTSS1, APOD, REG1A, CXCL5, CREBL2, ZNF277, RPL31, IFITM1, VAT1,
GRN, BTG1, LETMD1, 1060P11.3, SAT1, BCL11A, LAMC2, LMOD1, XIST, ANXA4, PLCB4, TFPI2, ANXA1, BHLHE41, FXR1, MAP7

Decreased expression (95):
- ABAT (4-aminobutyrate aminotransferase)
- AQP3 (aquaporin 3 (Gill blood group))
- ASF1B (anti-silencing function 1B histone chaperone)
- ATAD2 (ATPase family AAA domain containing 2)
- AURKA (aurora kinase A)
- BIRC5 (baculoviral IAP repeat containing 5)
- BUB1 (BUB1 mitotic checkpoint serine/threonine kinase)
- CALM1 (calmodulin 1)
- CALR (calreticulin)
- CCNA2 (cyclin A2)
- CCNF (cyclin F)
- CDCA3 (cell division cycle associated 3)
- CDCA8 (cell division cycle associated 8)
- CDK1 (cyclin dependent kinase 1)
- CENPA (centromere protein A)
- CIT (citron rho-interacting serine/threonine kinase)
- CKAP2 (cytoskeleton associated protein 2)
- CKS1B (CDC28 protein kinase regulatory subunit 1B)
- CKS2 (CDC28 protein kinase regulatory subunit 2)
- CYTL1 (cytokine like 1)
- DBF4 (DBF4-CDC7 kinase regulatory subunit)
- DBI (diazepam binding inhibitor, acyl-CoA binding protein)
- DDIT4 (DNA damage inducible transcript 4)
- DEPDC1 (DEP domain containing 1)
- DHCR24 (24-dehydrocholesterol reductase)
- DNAJC9 (DnaJ heat shock protein family (Hsp40) member C9)
- ELAVL1 (ELAV like RNA binding protein 1)
- ELOVL6 (ELOVL fatty acid elongase 6)
- EMP2 (epithelial membrane protein 2)
- EZH2 (enhancer of zeste 2 polycomb repressive complex 2 subunit)
- FEN1 (flap structure-specific endonuclease 1)
- FOXM1 (forkhead box M1)
- GATA3 (GATA binding protein 3)
- GINS1 (GINS complex subunit 1)
- GINS2 (GINS complex subunit 2)
- GTSE1 (G2 and S-phase expressed 1)
- H2AX (H2A.X variant histone)
- H4C3 (H4 clustered histone 3)
- HAT1 (histone acetyltransferase 1)
- HCAR3 (hydroxycarboxylic acid receptor 3)
- HMGCS1 (3-hydroxy-3-methylglutaryl-CoA synthase 1)
- IDI1 (isopentenyl-diphosphate delta isomerase 1)
- INSIG1 (insulin induced gene 1)
- KIF18B (kinesin family member 18B)
- KIF20A (kinesin family member 20A)
- KRT23 (keratin 23)
- LMNB1 (lamin B1)
- MAD2L1 (mitotic arrest deficient 2 like 1)
- MCM10 (minichromosome maintenance 10 replication initiation factor)
- MCM4 (minichromosome maintenance complex component 4)
- MCM5 (minichromosome maintenance complex component 5)
- MELK (maternal embryonic leucine zipper kinase)
- MKI67 (marker of proliferation Ki-67)
- MSMO1 (methylsterol monooxygenase 1)
- MYCBP (MYC binding protein)
- NCAPG2 (non-SMC condensin II complex subunit G2)
- NCAPH (non-SMC condensin I complex subunit H)
- NEIL3 (nei like DNA glycosylase 3)
- NET1 (neuroepithelial cell transforming 1)
- NPY (neuropeptide Y)
- NPY1R (neuropeptide Y receptor Y1)
- PARP2 (poly(ADP-ribose) polymerase 2)
- PBK (PDZ binding kinase)
- PCLAF (PCNA clamp associated factor)
- PCNA (proliferating cell nuclear antigen)
- PHGDH (phosphoglycerate dehydrogenase)
- PLK1 (polo like kinase 1)
- PRC1 (protein regulator of cytokinesis 1)
- RACGAP1 (Rac GTPase activating protein 1)
- RCC1 (regulator of chromosome condensation 1)
- RPA3 (replication protein A3)
- RRM2 (ribonucleotide reductase regulatory subunit M2)
- SCD (stearoyl-CoA desaturase)
- SCML1 (Scm polycomb group protein like 1)
- SDHC (succinate dehydrogenase complex subunit C)
- SHCBP1 (SHC binding and spindle associated 1)
- SKP2 (S-phase kinase associated protein 2)
- SPTSSA (serine palmitoyltransferase small subunit A)
- SUV39H1 (SUV39H1 histone lysine methyltransferase)
- TACC3 (transforming acidic coiled-coil containing protein 3)
- TAGLN2 (transgelin 2)
- TBL1X (transducin beta like 1 X-linked)
- TIMELESS (timeless circadian regulator)
- TMPO (thymopoietin)
- TNC (tenascin C)
- TOP2A (DNA topoisomerase II alpha)
- TPX2 (TPX2 microtubule nucleation factor)
- TRIP13 (thyroid hormone receptor interactor 13)
- TSPAN8 (tetraspanin 8)
- TYMS (thymidylate synthetase)
- UBE2C (ubiquitin conjugating enzyme E2 C)
- UBE2S (ubiquitin conjugating enzyme E2 S)
- UNC13B (unc-13 homolog B)
- YKT6 (YKT6 vesicular SNARE protein)
- ZWINT (ZW10 interacting kinetochore protein)

Gene list: BRD-K94012289_OSI-027_HME1_24_h_3.33_um
